Gene set: Torkinib_SNU-1
Species: Homo sapiens
Database: Harmonizome dataset Tahoe Therapeutics Tahoe 100M Perturbation Atlas
Description: Torkinib perturbation in SNU-1 cell line (Tahoe Therapeutics)
Set type: drug perturbation
Association: gene-drug perturbation associations by differential expression of gene following drug perturbation
Measurement: gene expression by RNA-seq

Increased expression (100):
- PDE4D (phosphodiesterase 4D)
- HSP90AA1 (heat shock protein 90 alpha family class A member 1)
- PDE4B (phosphodiesterase 4B)
- EEF1A1 (eukaryotic translation elongation factor 1 alpha 1)
- EZR (ezrin)
- SOX6 (SRY-box transcription factor 6)
- ENO1 (enolase 1)
- HDAC9 (histone deacetylase 9)
- POTEF (POTE ankyrin domain family member F)
- ANXA1 (annexin A1)
- ZNF608 (zinc finger protein 608)
- RPS12 (ribosomal protein S12)
- BMP10 (bone morphogenetic protein 10)
- RPL37A (ribosomal protein L37a)
- CREB5 (cAMP responsive element binding protein 5)
- HNRNPA2B1 (heterogeneous nuclear ribonucleoprotein A2/B1)
- EEF1G (eukaryotic translation elongation factor 1 gamma)
- SYNE2 (spectrin repeat containing nuclear envelope protein 2)
- MYOF (myoferlin)
- RPL3 (ribosomal protein L3)
- HSPA8 (heat shock protein family A (Hsp70) member 8)
- FER1L6 (fer-1 like family member 6)
- SPTAN1 (spectrin alpha, non-erythrocytic 1)
- RPS8 (ribosomal protein S8)
- YWHAZ (tyrosine 3-monooxygenase/tryptophan 5-monooxygenase activation protein zeta)
- PDGFC (platelet derived growth factor C)
- MKI67 (marker of proliferation Ki-67)
- MACROD2 (mono-ADP ribosylhydrolase 2)
- AKAP12 (A-kinase anchoring protein 12)
- RPL31 (ribosomal protein L31)
- SGMS2 (sphingomyelin synthase 2)
- IFI16 (interferon gamma inducible protein 16)
- RPS3 (ribosomal protein S3)
- TMSB10 (thymosin beta 10)
- TPM3 (tropomyosin 3)
- FN1 (fibronectin 1)
- PCBP2 (poly(rC) binding protein 2)
- FAT1 (FAT atypical cadherin 1)
- KIF5B (kinesin family member 5B)
- RPS17 (ribosomal protein S17)
- MYO5C (myosin VC)
- TOP2A (DNA topoisomerase II alpha)
- SIK3 (SIK family kinase 3)
- CALM1 (calmodulin 1)
- TUBB4B (tubulin beta 4B class IVb)
- CITED2 (Cbp/p300 interacting transactivator with ED-rich tail 2)
- PPP1R15A (protein phosphatase 1 regulatory subunit 15A)
- VIM (vimentin)
- AFF4 (ALF transcription elongation factor 4)
- PICALM (phosphatidylinositol binding clathrin assembly protein)
- TPM4 (tropomyosin 4)
- PRUNE2 (prune homolog 2 with BCH domain)
- RRM2 (ribonucleotide reductase regulatory subunit M2)
- ANLN (anillin, actin binding protein)
- CTNNB1 (catenin beta 1)
- DNAJA1 (DnaJ heat shock protein family (Hsp40) member A1)
- HNRNPH1 (heterogeneous nuclear ribonucleoprotein H1)
- LMCD1 (LIM and cysteine rich domains 1)
- HSP90AB1 (heat shock protein 90 alpha family class B member 1)
- YWHAE (tyrosine 3-monooxygenase/tryptophan 5-monooxygenase activation protein epsilon)
- BMP2K (BMP2 inducible kinase)
- EGLN1 (egl-9 family hypoxia inducible factor 1)
- SERPINE1 (serpin family E member 1)
- SETX (senataxin)
- CTNNA1 (catenin alpha 1)
- RAB27B (RAB27B, member RAS oncogene family)
- GBE1 (1,4-alpha-glucan branching enzyme 1)
- RPS27A (ribosomal protein S27a)
- ZBTB38 (zinc finger and BTB domain containing 38)
- RAPGEF2 (Rap guanine nucleotide exchange factor 2)
- SEPTIN9 (septin 9)
- USP47 (ubiquitin specific peptidase 47)
- HMGA2 (high mobility group AT-hook 2)
- IGF2 (insulin like growth factor 2)
- RPL9 (ribosomal protein L9)
- SON (SON DNA and RNA binding protein)
- CCDC88A (coiled-coil and HOOK domain protein 88A)
- NUFIP2 (nuclear FMR1 interacting protein 2)
- ELL2 (elongation factor for RNA polymerase II 2)
- RACK1 (receptor for activated C kinase 1)
- RPL27 (ribosomal protein L27)
- ATAD2 (ATPase family AAA domain containing 2)
- XKR6 (XK related 6)
- MACF1 (microtubule actin crosslinking factor 1)
- ZSWIM6 (zinc finger SWIM-type containing 6)
- DCBLD2 (discoidin, CUB and LCCL domain containing 2)
- RPS27 (ribosomal protein S27)
- IGFBP3 (insulin like growth factor binding protein 3)
- ERRFI1 (ERBB receptor feedback inhibitor 1)
- RFX3 (regulatory factor X3)
- ATP2A2 (ATPase sarcoplasmic/endoplasmic reticulum Ca2+ transporting 2)
- SPTBN1 (spectrin beta, non-erythrocytic 1)
- NDRG1 (N-myc downstream regulated 1)
- PPP3CA (protein phosphatase 3 catalytic subunit alpha)
- ENO2 (enolase 2)
- ASPH (aspartate beta-hydroxylase)
- CAMTA1 (calmodulin binding transcription activator 1)
- PEAK1 (pseudopodium enriched atypical kinase 1)
- INTS6 (integrator complex subunit 6)
- FGD4 (FYVE, RhoGEF and PH domain containing 4)

Decreased expression (100):
- GAPDH (glyceraldehyde-3-phosphate dehydrogenase)
- HSPA5 (heat shock protein family A (Hsp70) member 5)
- PTMA (prothymosin alpha)
- HSP90B1 (heat shock protein 90 beta family member 1)
- SCD (stearoyl-CoA desaturase)
- ENOX1 (ecto-NOX disulfide-thiol exchanger 1)
- S100A6 (S100 calcium binding protein A6)
- GARS1 (glycyl-tRNA synthetase 1)
- ANK2 (ankyrin 2)
- ERO1A (endoplasmic reticulum oxidoreductase 1 alpha)
- TXNRD1 (thioredoxin reductase 1)
- CPED1 (cadherin like and PC-esterase domain containing 1)
- VCL (vinculin)
- TMSB4X (thymosin beta 4 X-linked)
- RBMS3 (RNA binding motif single stranded interacting protein 3)
- NFIA (nuclear factor I A)
- ZNF292 (zinc finger protein 292)
- SLC7A11 (solute carrier family 7 member 11)
- RBM39 (RNA binding motif protein 39)
- MINDY2 (MINDY lysine 48 deubiquitinase 2)
- ZCCHC7 (zinc finger CCHC-type containing 7)
- PNISR (PNN interacting serine and arginine rich protein)
- ANKRD11 (ankyrin repeat domain 11)
- GOLGA4 (golgin A4)
- CAMKMT (calmodulin-lysine N-methyltransferase)
- EGFR (epidermal growth factor receptor)
- PABPC1 (poly(A) binding protein cytoplasmic 1)
- RTN4 (reticulon 4)
- AHNAK (AHNAK nucleoprotein)
- NPAS2 (neuronal PAS domain protein 2)
- OSMR (oncostatin M receptor)
- DOCK3 (dedicator of cytokinesis 3)
- HDLBP (high density lipoprotein binding protein)
- TMEM41B (transmembrane protein 41B)
- GLI2 (GLI family zinc finger 2)
- ADAM10 (ADAM metallopeptidase domain 10)
- TAF1D (TATA-box binding protein associated factor, RNA polymerase I subunit D)
- IMMP2L (inner mitochondrial membrane peptidase subunit 2)
- ACTG1 (actin gamma 1)
- TNFRSF11B (TNF receptor superfamily member 11b)
- GFPT1 (glutamine--fructose-6-phosphate transaminase 1)
- STAT1 (signal transducer and activator of transcription 1)
- MTHFD1L (methylenetetrahydrofolate dehydrogenase (NADP+ dependent) 1 like)
- ZBTB20 (zinc finger and BTB domain containing 20)
- MBD5 (methyl-CpG binding domain protein 5)
- CCND1 (cyclin D1)
- TRERF1 (transcriptional regulating factor 1)
- LOC112694756 (uncharaterized LOC112694756)
- SETD5 (SET domain containing 5)
- KHDRBS1 (KH RNA binding domain containing, signal transduction associated 1)
- LDHA (lactate dehydrogenase A)
- HSPA9 (heat shock protein family A (Hsp70) member 9)
- NF1 (neurofibromin 1)
- EVI5 (ecotropic viral integration site 5)
- ZFAND3 (zinc finger AN1-type containing 3)
- PHF14 (PHD finger protein 14)
- NT5C2 (5'-nucleotidase, cytosolic II)
- MAP4 (microtubule associated protein 4)
- FKBP10 (FKBP prolyl isomerase 10)
- TMEM263 (transmembrane protein 263)
- KDM3A (lysine demethylase 3A)
- PARP14 (poly(ADP-ribose) polymerase family member 14)
- CDC42BPA (CDC42 binding protein kinase alpha)
- ADNP (activity dependent neuroprotector homeobox)
- ZEB1 (zinc finger E-box binding homeobox 1)
- KANK1 (KN motif and ankyrin repeat domains 1)
- FBXO11 (F-box protein 11)
- COG5 (component of oligomeric golgi complex 5)
- ARID2 (AT-rich interaction domain 2)
- ZFP36L1 (ZFP36 like 1 zinc finger CCCH-type)
- COPA (coat protein complex I subunit alpha)
- RNF145 (ring finger protein 145)
- PTEN (phosphatase and tensin homolog)
- CACNB4 (calcium voltage-gated channel auxiliary subunit beta 4)
- CCNI (cyclin I)
- AHI1 (Abelson helper integration site 1)
- IARS1 (isoleucyl-tRNA synthetase 1)
- PPP2R2A (protein phosphatase 2 regulatory subunit Balpha)
- TBC1D32 (TBC1 domain family member 32)
- FNBP4 (formin binding protein 4)
- EIF4A2 (eukaryotic translation initiation factor 4A2)
- NCOR1 (nuclear receptor corepressor 1)
- WDR45B (WD repeat domain 45B)
- CELF1 (CUGBP Elav-like family member 1)
- TBL1X (transducin beta like 1 X-linked)
- SREBF2 (sterol regulatory element binding transcription factor 2)
- EXOC6B (exocyst complex component 6B)
- ZNF248 (zinc finger protein 248)
- RRBP1 (ribosome binding protein 1)
- VPS13B (vacuolar protein sorting 13 homolog B)
- EIF4A1 (eukaryotic translation initiation factor 4A1)
- KLF3 (KLF transcription factor 3)
- ITGB1 (integrin subunit beta 1)
- TCF12 (transcription factor 12)
- CCNL1 (cyclin L1)
- USP3 (ubiquitin specific peptidase 3)
- RHBDD1 (rhomboid domain containing 1)
- RPS23 (ribosomal protein S23)
- RIGI (RNA sensor RIG-I)
- SPIDR (scaffold protein involved in DNA repair)
